# estradiol (E2)_mouse_uterine tissue_GSE61921_ligand:288

Organism: Mus musculus
Source: Enrichr library Ligand Perturbations from GEO
Set type: genes differentially expressed after treatment with a ligand
Resource: http://www.ncbi.nlm.nih.gov/geo/

Up-regulated or higher (328):
Tmem158 Rasl2-9 Grn Cdkn1c Ss18 Adamts1 Ogn Jun Resf1 Htra1 Hspa5 Hnrnpa3 Fbxo31 Adh1 Ptma Cdkn1a Rpl27 Msrb1 Nrp2 Mt2 Cebpb Dnttip2 Creld2 Tmed9 Slc7a5
Alas1 Trnp1 Mknk2 Ddx5 Atp1a1 Nop56 Zfp469 Rhou St6galnac6 Rps27l Psmb6 Gpsm1 Amd2 Ndrg2 Efnb1 Socs1 Bccip Ptbp1 Lzts2 Hnrnph1 Nab2 Adrb2 Tm4sf1 Ndufb10 Midn
Sprr2a1 Pacsin3 Prelid3b Slc4a7 Klf2 2310022B05Rik Chrdl2 Ngdn Gdf15 Litaf Snx5 Herpud1 Hspa8 Lamb1 Atf3 Dctn6 Atf4 Hint1 Vasn Actg1 Nfe2l1 Itgb3 Vti1b Rasd1 Phc2
Mnt Hmgb1 Ptprz1 Nfkbia Isyna1 Tpm4 Pim3 Tsen54 Jchain Bcar3 Akt1 Cxxc5 Foxo6 Slc39a7 Bag5 Tmcc3 Irag1 Ckb Ywhaz Srf Phf10 Dok7 Slc12a4 Caskin2 Bcar1
Csnk1a1 Hmga1 Ppp1r14a Hnrnpf Junb Fos Selenok Ckap4 Rhoc Anp32b Stk25 Tbc1d10b Ncor2 Ets2 Rps23 Klf4 Dnajb1 E2f6 Twist2 Plekhg3 Tnfrsf12a Rps27a Jph2 Eif1 Plet1
Fbl Map2k1 Zfpm1 Ddx54 Nxph3 Rpl41 Vapa Rybp Stat5a Phlda1 Pgf Ier2 Sem1 Myl6 Aqp5 Errfi1 Magoh Ngfr Timm10 Nr4a1 Hsd17b11 Hey1 Fpgs Klk1b5 Wnt4
Fbln2 Tmem200a Pnp Naca Cnbp Ralb Csrp1 Eif3g Dohh Srsf2 Id1 Tubb6 Mad2l1 Rpl12 Crispld2 Ctps1 Zbtb35 Cox6a1 P2ry14 F3 Bst2 Sfpq Nudt9 Sumo1 Smoc1
Btg2 D10Bwg1070e Arc Map1lc3b Ltf Nrip1 Tppp3 Gadd45a Dio3 Sertad1 Gpr146 Ankrd46 Raly Pptc7 Snrk Tmt1a Sgk1 Ubtf Nhp2 Atp5mc3 Gadd45b Hnrnpm Cox5a Krt86 Pakap
Il11ra1 Padi1 Mif4gd Pprc1 Aldh1a2 Rheb Nip7 Coq10b P4ha2 Ctsb Txndc17 Pdxk Nop58 Hyal2 Rbmxl1 Cdc42ep1 Eif4a1 Unc45a D630039A03Rik Gas6 Chchd1 Chsy1 Ppp1r15a Plcd1 Pcbp1
Cdc42 D430019H16Rik Ube2s Ccn1 Hsp90b1 Got1 Sh3pxd2a Cdk9 Prrx2 Ccdc86 Scd2 Gm13777 Inhbb Timp3 Cnn2 Nifk Wt1 Tra2a Rpl30 Mrpl20 Pcp4l1 Jdp2 Hnrnpk Mad2l2 Ackr3
Cluh Rpl38 Jund Ltbr Nrtn Mesd Gsn Slc16a1 Gadd45g Ran Ppp2r2d Hbegf Psmd3 Gpx1 Ezr Rpl26 Med10 Lrrc58 Mapkapk2 Il17ra Perp Vegfa Hnrnpab Ggt5 Dusp1
Saraf Cited4 Ubc Dennd2a Htra3 Hnrnpu Hagh Col6a4 Psmb4 Eva1a Lgals1 Dab2ip Srgn Morf4l2 Ptpn1 Egr1 Ctr9 Ramp3 Ier5 Tspan13 Slc35b1 Neat1 Tlnrd1 Greb1 Purb
Nt5dc3 Nop2 Tex2 Socs3 Erdr1x Vps37b Tns1 Tuba1c Sec11a Krt85 Mat2a Krtap4-6 Tiparp Rpl15 Alyref Hmgb1-rs17 Ppan Klf10 Eif2s2 Stat3 Gpx4 Polr2m Cc2d1a Slc25a5 Ier3
Fhip2a Map7d1 Krt83

Down-regulated or lower (272):
Sesn1, Fhl1, Tsc22d1, Hddc2, Cfh, Aqp1, Ppic, Nelfb, Nfic, Apcdd1, Rps9, Cnn3, Pagr1a, Abhd4, Atp5f1c, Kcnj8, Fzd1, Tpm1, Ifitm3, Pbxip1, MARC2, Cfd, Tmem140, H2-Q5, Ehmt2,
Thra, Itm2b, Tgfbi, Mylk, Rpl3, Ubald2, Rasl12, Fau, Hsph1, Hspa1a, H2-T23, Eef1g, Gstm1, Pdlim3, Mfap4, Myh11, Plekhs1, Ak3, Gas1, Btg1, Rab7b, Ctsl, Ldhb, Clec2d, Thy1,
Anapc5, Hic1, Gabarapl1, Eif3f, Eeig2, Actc1, Kctd15, Rps8, Cavin2, Taldo1, Mid1ip1, Cys1, H2-Ab1, Haus4, Rgs2, Rpl10a, Fbln1, Rpl7, Selenop, BC048679, Mgp, Rps7, Plac8, Matn2, Hoxa10,
Ctsh, Eef1b2, Bok, Cldn5, Lrrc17, Aldh1a1, Mmp11, Tagln, Antkmt, Hsp90aa1, Fance, Acaa2, Acaa1a, Rpl6, Pabpc1, Ifitm1, Lims2, Npm1, Gm6607, Chaserr, Plin3, Anapc13, Galnt15, Selenbp1, Timp2,
Pls3, Arhgef25, S100a10, Sparc, Rps11, Ptgr3, Selenbp2, Cidec, Rps20, Col1a2, Adgra2, H2-Q10, Slc39a4, Nupr1, Cbx6, Col3a1, Rsrp1, Psap, H3f3a, Bambi, Gng11, Rpl7a, Cirbp, Rpl11, Eef2,
Clstn1, Tpt1, Ccn2, Mmp2, Slc6a6, Hdac5, Snhg20, Eif3h, Casp2, Tsc22d3, C1s1, Gstm3, Rpl17, Ppp1cb, Efemp1, Dgat2, Krt8, Plat, Zfp503, Col1a1, Pigt, Grcc10, Uba52, Cnn1, Atf5,
Rps6, Deptor, Casp4, Cd83, Ifi27, Fabp4, Tgif2, Snhg18, Rps18, Hspb1, Cnppd1, Rps5, H2-Q4, Sfrp2, B2m, Dcn, Rplp1, Rarres2, H2az2, Rplp0, Dbp, Col18a1, Eci2, Hoxa11, Cd74,
Plekho1, Ifngr1, Dynlt1b, Dpt, Nisch, Hoxd4, Pamr1, Wfdc2, Tuba1a, Ndufb11, Sox4, Pgrmc1, Rpl5, 6720475J19Rik, Acbd4, Coa3, H2-Q7, Fam193b, Pmp22, Eef1a1, Cox17, Nono, Grb7, Lars2, Acot13,
Serpinh1, Mical1, Nbl1, Ctdsp2, Chchd10, Scpep1, Rpl8, Rack1, H2-T10, Meis2, Lum, Ccdc80, Por, Gdpd3, Marcks, Plin2, mt-Nd4l, Anxa1, Cxcl12, Cd63, Inmt, Lpar6, Maged1, Tubb5, Acta2,
Hsp90ab1, Gm6548, Myl9, H2-Q2, Scx, Cox6c, Mmp14, Anpep, H2ac1, Rgma, Sqstm1, Rnase4, Nr2f2, Tmem50a, H1f10, Vim, Irf6, Rpl28, Fam171a2, Crybg3, Rps14, Kank3, Nod1, Gpi1, Echdc2,
Igfbp7, H2-K1, Prdx2, Krt18, Cbr3, Id3, Gata2, Rasl11b, H2-D1, Snx1, Sparcl1, CCL21C, Cd24a, H2ac20, Lima1, Fth1, Rps29, Txnip, Zfp975, Rpl4, Rps16, Cebpd

Study: GSE61921
